Organism: Mus musculus
Source: Enrichr library RNAseq Automatic GEO Signatures Mouse
Set type: genes differentially expressed between conditions of a GEO RNA-seq study

Up-regulated or higher (248):
4833420G17Rik 9330132A10Rik Abca1 Abtb3 AC149090.1 Adamts10 Agap1 Akap1 Akap8 Ankrd10 Ankrd13b Ap1g2 Apc Arhgef1 Atp11b Bmp6 Brd8 Cachd1 Carmil3 Casp2 Ccdc141 Ccl21d Ccna2 Ccnd2 Cd99l2
Cdh20 Cdh24 Celf3 Cenpt Cldn2 Clic6 Cntn2 Col15a1 Col25a1 Col8a1 CR974586.6 Csf2ra Cspp1 CT868723.1 Cux2 Daam1 Dclk2 Dcx Ddx3y Dennd6b Dgkq Dio2 Dlx1 Donson Dpysl3
Dpysl5 Dus3l Duxbl1 Dzip1 Eif2s3y Epha8 Ewsr1 Faap100 Fabp7 Fam13b Farsa Fcho1 Fhl1 Fmr1 Fn1 Fnbp1l Fnbp4 Ftl1 Gas2l1 Gba2 Gdpd2 Gigyf1 Gm10600 Gm12751 Gm13002
Gm13301 Gm13302 Gm14048 Gm15446 Gm17081 Gm2163 Gm28042 Gm28438 Gm3883 GM42688 Gm5859 Gpr139 Gpsm1 Grik1 H2bc4 H3c14 Hbegf HIST1H2AP Hjurp Hnrnph1 Homer2 Hrk Igf2 Igf2bp3 Igfbp2
Igfbpl1 Il17rd Inka2 Inpp5k Itgav Jag2 Kcnt1 Kdm5d Khdc4 Kif23 Kif5c Knl1 Ldb1 Leng8 Lhx6 Lpar4 Lrrc45 Luzp2 Map2 Matn4 Mbd6 Mcf2l Mdfic Mdga1 Megf10
Meis2 Hgf Mfrp Mid1-ps1 Mmp14 mt-Atp6 mt-Atp8 mt-Co1 mt-Co2 mt-Co3 mt-Cytb mt-Nd1 mt-Nd2 mt-Nd3 mt-Nd4 mt-Nd4l mt-Nd5 Mthfr Mtrnr2l7 Mtss1 Mturn Mx1 Mycn Myef2 Nav1
Nbeal2 Ncaph Ndst3 Nes Nin Nol4l Nos1 Npepl1 Nrbp2 Nsmaf Ntn4 Olig2 Osbpl5 Otof Oxsr1 P3h3 Pabpn1 Paqr8 Paxbp1 Pcdh19 Pcgf2 Pdgfra Pdlim7 Phtf2 Pik3c2b
Pkia Plch2 Plekha6 Prag1 Prpf39 Ptprd Pxdn Ralgps1 Rapgef3 Rasgrp2 Rbm45 Rbmx Rcor3 Rgl2 Rlbp1 Rnf112 Rnpc3 Rpl35a Rtel1 Sall3 Sbk1 Scrib Scrt1 Sema4b Sirt7
Slc19a2 Slc44a5 Slc6a1 Slc6a11 Slc9a5 Smarcd3 Snph Sox11 Srgap2 Srrt Srsf6 Stox2 Sun1 Syt6 Tarbp2 Tbce Tcea2 Thbs3 Tia1 Tial1 Tle2 Tmcc2 Tmem131l Tmem145 Tmem254
Tmsb10 Tnfaip8 Top2a Traf3 Trim2 Trp53inp1 Trp53inp2 Trpm5 Ttr Uba52rt Uhmk1 Usp22 Utp14b Uty Vat1l Wdr62 Ybx1 Ypel1 Zc3h7a Zfp207 Zfp335 Zfta Znrf2

Down-regulated or lower (249):
Acad11, Acan, Adgre5, Adgrf5, Adgrl4, Adm, Agt, AI593442, Akap5, Alkal2, Amigo2, Ankrd45, Anxa4, Apcdd1, Arhgap29, Armh4, Arsb, Asic4, Atmin, Atp1a1, Atp1b2, Atp8b5, B2m, BC026585, Bcap29,
Bcas1, Bdnf, Bgn, Bhlhe40, Brinp1, Bsg, C1qb, C1qc, C1ql2, C1ql3, C4b, Ca5b, Cacng5, Cap2, Capn11, Cav1, Cckbr, Ccl28, Cd34, Cd69, Cd82, Cd93, Cdh18, Chgb, Chn1,
Clec1a, Col6a1, Col6a2, Col6a4, Copz2, Coq8a, Cpxm1, Cracdl, Crhbp, Ctsz, Cx3cl1, Cyb5r1, Cyp2d22, Cyp4x1, Dgkk, Dkk3, Dsp, Dynlt1b, Ebp, Ecel1, Edem2, Elovl4, Erdr1x, Ermard, Evi2a,
Faim2, Fam163a, Fam171b, Fcgrt, Fcrl2, Fgfbp3, Fhl2, Fibcd1, Fkbp10, Fuca2, Gabra2, Gabra4, Gabrd, Gabrq, Galnt9, Gcnt2, Gjb6, Gm16485, Gm16867, GM21967, Gm45140, Gm4956, Gpnmb, Gpr37l1, Grem2,
Grm2, Gsn, Gstm4, H2-D1, H2-K1, Hacd4, Hdac9, Hexb, Hsd17b11, Hsd17b12, Hspa2, Ifi27, Ifit3, Igfbp4, Il17rc, Inf2, Itm2c, Kcnf1, Kcng2, Kcnj2, Kcnn1, Kcnq3, Kcnv1, Lamc2, Laptm5,
Lcat, Lgi1, Lgi2, Lgi3, Lrp13, Lrrtm4, Lrtm2, Lynx1, Lypd1, Lyz2, Mal2, Man2b2, Mansc1, Maob, Mid1, Minar2, Mmgt2, Mpeg1, Mr1, Mrc1, Msmo1, Mt1, Myadm, Myrip, Ncald,
Nceh1, Nckap1l, Nefh, Nefl, Nefm, Nell1, Nid1, Nnt, Nptx2, Nrn1, Nsf, Nxph3, P2ry12, Padi2, Pcbd1, Pcdhac1, Pcdhgc5, Pcp4, Pcsk1, Pde8b, Pdgfd, Pdyn, Pdzd2, Pdzd8, Pkp4,
Plekha2, Pls3, Plxnb3, Pmepa1, Poll, Prelp, Prnd, Prox1, Prune2, Prxl2a, Ramp1, Ramp2, Rcn3, Rin2, Rnf128, Rnf13, Rorc, Rreb1, S100b, Saraf, Scara3, Scg2, Selenop, Selenos, Sema3e,
Serpina3n, Serpinf1, Slc14a1, Slc17a5, Slc30a3, Slc35d3, Slc36a1, Slc6a7, Slc7a3, Smpd1, Sstr3, St3gal5, Stab1, Stard4, Sugct, Surf4, Sv2c, Synpr, Syt2, Tagln2, Tbc1d8b, Tceal3, Tex2, Tgfb1i1, Thy1,
Tlr3, Tmem170, Tmem179, Tmem181a, Tmem181b-ps, Tmem184c, Tmem267, Tmem35a, Tmem47, Tmod1, Trim66, Tshz1, Tspan13, Tspan33, Tunar, Txnip, Vgf, Vxn, Wdfy1, Yipf1, Yipf5, Zfp503, Zfp770, Zfp991

Gene list: Data Fmr1 Hippocampal Neuron GSE114015 1
Study: GSE114015
